solanine-2152
Homo sapiens, Harmonizome dataset CMAP Signatures of Differentially Expressed Genes for Small Molecules

Set type: small molecule perturbation
Association: gene-small molecule associations by differential expression of gene following small molecule perturbation
Measurement: gene expression by microarray

Increased expression (97):
- DSC1 (desmocollin 1)
- TEX15 (testis expressed 15, meiosis and synapsis associated)
- SSPN (sarcospan)
- SH3GL3 (SH3 domain containing GRB2 like 3, endophilin A3)
- CSRP2 (cysteine and glycine rich protein 2)
- RRAS2 (RAS related 2)
- SMIM14 (small integral membrane protein 14)
- ERBB3 (erb-b2 receptor tyrosine kinase 3)
- DDR1-DT (DDR1 divergent transcript)
- DSPP (dentin sialophosphoprotein)
- NPAT (nuclear protein, coactivator of histone transcription)
- ZFHX4 (zinc finger homeobox 4)
- ACTN2 (actinin alpha 2)
- TGFBR3 (transforming growth factor beta receptor 3)
- DST (dystonin)
- CA12 (carbonic anhydrase 12)
- PCNX2 (pecanex 2)
- ACSM5 (acyl-CoA synthetase medium chain family member 5)
- DRD5 (dopamine receptor D5)
- ANK3 (ankyrin 3)
- POM121L9P (POM121 transmembrane nucleoporin like 9, pseudogene)
- CDC14A (cell division cycle 14A)
- FGF9 (fibroblast growth factor 9)
- STON1 (stonin 1)
- CES3 (carboxylesterase 3)
- KCNH2 (potassium voltage-gated channel subfamily H member 2)
- FLJ11292
- PRO2964
- ADAMTS20 (ADAM metallopeptidase with thrombospondin type 1 motif 20)
- RIMS2 (regulating synaptic membrane exocytosis 2)
- MYCNOS (MYCN opposite strand)
- TNC (tenascin C)
- AUTS2 (activator of transcription and developmental regulator AUTS2)
- PBX1 (PBX homeobox 1)
- IL6ST (interleukin 6 cytokine family signal transducer)
- NRG1 (neuregulin 1)
- SUN1 (Sad1 and UNC84 domain containing 1)
- NANOG (Nanog homeobox)
- ADGRL1 (adhesion G protein-coupled receptor L1)
- FUT6 (fucosyltransferase 6)
- RBFOX1 (RNA binding fox-1 homolog 1)
- TGM4 (transglutaminase 4)
- SPATS2L (spermatogenesis associated serine rich 2 like)
- NOX4 (NADPH oxidase 4)
- SFTPB (surfactant protein B)
- ATP8A2 (ATPase phospholipid transporting 8A2)
- FAM215A (family with sequence similarity 215 member A)
- LRTM1 (leucine rich repeat transmembrane protein 1)
- GNAL (G protein subunit alpha L)
- GNAT2 (G protein subunit alpha transducin 2)
- FGD2 (FYVE, RhoGEF and PH domain containing 2)
- SCD5 (stearoyl-CoA desaturase 5)
- CALD1 (caldesmon 1)
- NAV3 (neuron navigator 3)
- SORBS2 (sorbin and SH3 domain containing 2)
- SYNE1 (spectrin repeat containing nuclear envelope protein 1)
- ITIH2 (inter-alpha-trypsin inhibitor heavy chain 2)
- NOS1AP (nitric oxide synthase 1 adaptor protein)
- LCMT2 (leucine carboxyl methyltransferase 2)
- CRYBG2 (crystallin beta-gamma domain containing 2)
- CD200 (CD200 molecule)
- TIMM8A (translocase of inner mitochondrial membrane 8A)
- EYA4 (EYA transcriptional coactivator and phosphatase 4)
- NPHP1 (nephrocystin 1)
- ZNF721 (zinc finger protein 721)
- MECOM (MDS1 and EVI1 complex locus)
- SYTL2 (synaptotagmin like 2)
- PARVA (parvin alpha)
- SCN3A (sodium voltage-gated channel alpha subunit 3)
- PROM1 (prominin 1)
- SLC16A6 (solute carrier family 16 member 6)
- PHC1 (polyhomeotic homolog 1)
- ZNF702P (zinc finger protein 702, pseudogene)
- GABRB1 (gamma-aminobutyric acid type A receptor subunit beta1)
- SCN11A (sodium voltage-gated channel alpha subunit 11)
- PAK5 (p21 (RAC1) activated kinase 5)
- CAMSAP2 (calmodulin regulated spectrin associated protein family member 2)
- RALGPS2 (Ral GEF with PH domain and SH3 binding motif 2)
- COLEC12 (collectin subfamily member 12)
- CDH19 (cadherin 19)
- LDB3 (LIM domain binding 3)
- STAB2 (stabilin 2)
- ADAM12 (ADAM metallopeptidase domain 12)
- EMP2 (epithelial membrane protein 2)
- ZNF160 (zinc finger protein 160)
- KIF13A (kinesin family member 13A)
- ENOX1 (ecto-NOX disulfide-thiol exchanger 1)
- CCR6 (C-C motif chemokine receptor 6)
- DDO (D-aspartate oxidase)
- NALF1 (NALCN channel auxiliary factor 1)
- HIPK3 (homeodomain interacting protein kinase 3)
- ARHGAP24 (Rho GTPase activating protein 24)
- HRH2 (histamine receptor H2)
- PYHIN1 (pyrin and HIN domain family member 1)
- FAM149A (family with sequence similarity 149 member A)
- CXADR (CXADR cell adhesion molecule)
- KRT18 (keratin 18)

Decreased expression (98):
- AGO4 (argonaute RISC component 4)
- ARF5 (ARF GTPase 5)
- ARID5A (AT-rich interaction domain 5A)
- BAHCC1 (BAH domain and coiled-coil containing 1)
- BICRA (BRD4 interacting chromatin remodeling complex associated protein)
- C10orf88 (chromosome 10 open reading frame 88)
- C22orf46P (chromosome 22 open reading frame 46, pseudogene)
- C3 (complement C3)
- CBY1 (chibby 1, beta catenin antagonist)
- CCRL2 (C-C motif chemokine receptor like 2)
- CD3D (CD3 delta subunit of T-cell receptor complex)
- CENPT (centromere protein T)
- CEP295 (centrosomal protein 295)
- CHMP1A (charged multivesicular body protein 1A)
- CRIP1 (cysteine rich protein 1)
- CTSD (cathepsin D)
- CYB5R1 (cytochrome b5 reductase 1)
- DDA1 (DET1 and DDB1 associated 1)
- DKK2 (dickkopf Wnt signaling pathway inhibitor 2)
- DNAJC3 (DnaJ heat shock protein family (Hsp40) member C3)
- ENO2 (enolase 2)
- ENO3 (enolase 3)
- EPHX1 (epoxide hydrolase 1)
- ERI3 (ERI1 exoribonuclease family member 3)
- FCGR1A (Fc gamma receptor Ia)
- FHIP2B (FHF complex subunit HOOK interacting protein 2B)
- GALNT12 (polypeptide N-acetylgalactosaminyltransferase 12)
- GID8 (GID complex subunit 8 homolog)
- GNG7 (G protein subunit gamma 7)
- GORASP1 (golgi reassembly stacking protein 1)
- GPNMB (glycoprotein nmb)
- GPRC5C (G protein-coupled receptor class C group 5 member C)
- GRB2 (growth factor receptor bound protein 2)
- H1-4 (H1.4 linker histone, cluster member)
- H2AC14 (H2A clustered histone 14)
- H4C3 (H4 clustered histone 3)
- HECTD3 (HECT domain E3 ubiquitin protein ligase 3)
- HP (haptoglobin)
- HSPA1L (heat shock protein family A (Hsp70) member 1 like)
- INF2 (inverted formin 2)
- KDELR1 (KDEL endoplasmic reticulum protein retention receptor 1)
- KLF13 (KLF transcription factor 13)
- KPTN (kaptin, actin binding protein)
- LZTR1 (leucine zipper like post translational regulator 1)
- MACF1 (microtubule actin crosslinking factor 1)
- MAP3K2 (mitogen-activated protein kinase kinase kinase 2)
- MLF2 (myeloid leukemia factor 2)
- MPDU1 (mannose-P-dolichol utilization defect 1)
- NAA80 (N-alpha-acetyltransferase 80, NatH catalytic subunit)
- NDUFA3 (NADH:ubiquinone oxidoreductase subunit A3)
- NFE2L3 (NFE2 like bZIP transcription factor 3)
- NFKBIL1 (NFKB inhibitor like 1)
- NINJ2 (ninjurin 2)
- NOC4L (nucleolar complex associated 4 homolog)
- NRGN (neurogranin)
- NTSR1 (neurotensin receptor 1)
- NUDT2 (nudix hydrolase 2)
- NUTF2 (nuclear transport factor 2)
- PANK4 (pantothenate kinase 4 (inactive))
- PDZD7 (PDZ domain containing 7)
- QTRT1 (queuine tRNA-ribosyltransferase catalytic subunit 1)
- RAB13 (RAB13, member RAS oncogene family)
- RASSF1 (Ras association domain family member 1)
- RBM42 (RNA binding motif protein 42)
- RIGI (RNA sensor RIG-I)
- RITA1 (RBPJ interacting and tubulin associated 1)
- RNF113A (ring finger protein 113A)
- SHARPIN (SHANK associated RH domain interactor)
- SLC25A22 (solute carrier family 25 member 22)
- SLC27A5 (solute carrier family 27 member 5)
- SOX12 (SRY-box transcription factor 12)
- SPATA2L (spermatogenesis associated 2 like)
- SPR (sepiapterin reductase)
- SRBD1 (S1 RNA binding domain 1)
- ST8SIA5 (ST8 alpha-N-acetyl-neuraminide alpha-2,8-sialyltransferase 5)
- STEAP3 (STEAP3 metalloreductase)
- STK25 (serine/threonine kinase 25)
- STRA13
- STX17 (syntaxin 17)
- TAF12 (TATA-box binding protein associated factor 12)
- TBC1D17 (TBC1 domain family member 17)
- TCTA (T cell leukemia translocation altered)
- TEP1 (telomerase associated protein 1)
- TOLLIP (toll interacting protein)
- TOMM22 (translocase of outer mitochondrial membrane 22)
- TRIM9 (tripartite motif containing 9)
- TUBB6 (tubulin beta 6 class V)
- TYK2 (tyrosine kinase 2)
- UBE2M (ubiquitin conjugating enzyme E2 M)
- UBFD1 (ubiquitin family domain containing 1)
- UPK3A (uroplakin 3A)
- URM1 (ubiquitin related modifier 1)
- USP5 (ubiquitin specific peptidase 5)
- ZC3H3 (zinc finger CCCH-type containing 3)
- ZC4H2 (zinc finger C4H2-type containing)
- ZDHHC14 (zDHHC palmitoyltransferase 14)
- ZMAT5 (zinc finger matrin-type 5)
- ZNF580 (zinc finger protein 580)
